Organism: Rattus norvegicus
Source: Enrichr library Aging Perturbations from GEO
Set type: genes differentially expressed between older and younger samples
Resource: http://www.ncbi.nlm.nih.gov/geo/

Up-regulated or higher (368):
Myl6b, Uba52, Ddt, Srpx, Glul, Cox8b, Rpl29, Prss35, Hdlbp, Mybpc2, Sec61b, Myadm, Bin1, Txn2, Fabp3, Cstb, Dnm1, Acan, Mfge8, Gstp1, Mmp2, Myl9, Pcolce, Crispld2, Slc4a2,
Cox6a1, Pygm, Rps9, Dcn, Ctsd, Rps16, Crtap, C1r, Rpl6, Slc25a4, Rpl18, Rpn2, Des, Eif4ebp1, Rps3, LOC687048, Plod2, Rpsa, Tmsb10, Cox8a, Rpl5, Elob, Lmna, Tnnt3, Pgm1,
Fabp4, Calu, Cd59b, Psmb1, Lgals3bp, Map1lc3a, Actb, Tnc, Park7, Capns1, Zfp106, Aqp1, Copz1, Itgb1, Gapdh, Rpl28, Csrp1, Slc6a8, Cst3, Arf1, Mmp13, Uqcrc2, Timp2, Apoe, Gpx4,
Idh2, Omd, Capg, S100a10, Ndufb9, Col2a1, Calm1, Nme2, Gpc1, Ctsl, Ppp2r1a, Gdi2, S100a4, Mgp, Ndufv3, Rpl11, Use1, Akr1a1, Uaca, Gabarap, Ahnak, Lox, Asb2, Col3a1, Mybpc1,
Nnt, Ndufb6, Tubb5, Dab2, Gnb2, Crip2, Rpl14, Rpl4, Tjp1, Tln1, Ca3, Slc35b1, LOC100363671, Psap, Myh1, Rrad, Cdc37, Psmb4, Grina, Acta2, Lgals1, Tpm2, Myl2, Hspb6, Cyc1,
Atp6v0c, Pebp1, Pfn1, Slc29a1, Nupr1, Mif, Hnrnpa3, Plin2, Timm23, Akt1, Vcp, Copz2, Ctss, P4ha1, Ndufa3, Rps26, Gaa, P4hb, Txnip, Tagln, Actc1, Ech1, Ftl1, Tomm6, Acaa2,
Rps2, Ndufv2, Svil, Tpt1, Fn1, Csrp3, Aprt, Micos13, Sys1, Ifitm3, Cpe, Ckm, RT1-CE16, Id3, Fxyd1, LOC100361879, Tuba4a, Myl6, Itm2b, Dcaf6, Actg1, Psmb5, Slc25a5, Metrnl, Tspan3,
Tle5, Tnni1, Tmsb4x, Tpi1, Tmbim6, Rps18, Nrp1, Rpl10a, Gpx3, Ndufa5, Fabp5, Mmp12, Calr, C1qbp, Camk2b, Fstl1, Ndufs6, Slc25a3, Rpl12l2, Ndrg2, Cacna1s, Spry1, Nedd8, Trim54, Mt1a,
RT1-Da, Col12a1, Atp5mc1, Mdh2, Timp1, Mt3, Eef1a2, Rps14, Gal, Fau, Atp6v1f, Atp6ap1, Tcn2, Rpl15, Slc25a1, Pkm, Tnnc2, Clta, Fgfr1, Atp5po, Fth1, Ndufb4, Lrrc59, Rpl19, Serpine2,
Myh7, Mmp9, Rplp0, Fis1, Aldh2, Atp5f1e, Rpl8l1, RT1-A, Anxa2, Hadha, Eno3, Arpc1b, Serpinh1, Rpl31, Hspb1, Aph1a, Litaf, Ppib, Igf2r, Atp6v1b2, Actn2, Sdha, Rabac1, Cox4i1, Rps15a,
Kcnj11, Serping1, Rpl23, Pgam1, Cryab, Rpl3, Gusb, Ybx1, Pvalb, Prdx3, Eno1, Creg1, Ivd, Anapc5, Gnas, Rps4x, Ctsk, Ctsh, Atp5f1d, Cavin3, Myl3, Nucb1, Bsg, Eef1g, Cox7b,
Pth1r, Ptov1, Lgals3, Ninj1, Tuba1a, Sparc, App, Loxl1, Tuba1c, Fkbp1a, RT1-Cl, Grn, Pmepa1, Hspa8, Arsb, Selenow, Ndufb8, Atp5f1b, Bglap, Cpq, Col5a1, Cox5b, Rhob, Ankrd1, Prdx1,
Sdcbp, Anxa5, Cgref1, Dnaja4, Ldb3, Ssr4, Rps10, Vim, Arpc4, Rpl7a, Rpl22, Cyba, Gyg1, Rps5, Atp6v1a, Kars1, Ckb, Helz, Cyb5r3, Pdia6, Tecr, Pfkm, Alpl, Sod2, Scn1b,
Ndufs7, Mmp14, Ndufa8, Ndufa9, Fuca1, Rps24l7, Tnni2, Rps19, Got2, Nphp1, Ybx3, Rpl10, Rpl35, Raf1, Klhl41, Cox6a2, Tars1, Atp2a1, Rpl36, Pdlim3, Uqcr11, Acp5, Jph2, Sparcl1, Flnc,
Atp5mc2, Cd63, H19, Aldoa, Ccng1, Pdia3, Atp5f1c, Med25, Eef2, Gns, Col5a2, Fcgrt, Atp1a1, Ctsb, Bgn, Ap2s1, Rcn3, Tcap

Down-regulated or lower (231):
Acta1, Ahcy, Akap12, Akr1d1, Alas2, Alox15, Anxa1, Arpc5l, Atp2a3, Atp5f1a, Atp5pd, B2m, B4galt6, Becn1, Bnip3l, Bst1, Btg1, Casp2, Cbx1, Ccnl1, Cd24, Cd37, Cd72, Cdk1, Ceacam4,
Cma1, Cnp, Col1a1, Colq, Coro1a, Cox7a2, Coxfa4, Cpa3, Mcpt1, Crp, Ctbp1, Ctse, Cxcl14, Cxcr4, Cyld-ps1, Cyp2a1, Cyp3a23-3a1, Dapk2, Ddr1, Ddx39a, Ddx46, Defa5, Dennd3, Dhfr, Dhx9,
Dmtf1, Dock8, Dut, Eef1a1, Eif4g2, Eloc, Emb, Ezr, Fabp6, Flot1, Gpx1, Gsk3a, Gstk1, H2az1, Hagh, HBA1, Hbb-b1, Hck, Hmbs, Hmga1, Hmgb1, Hmgb1-ps33, Hmgb2, HNRNPA3-PS1,
Hnrnpab, Hnrnpf, Hnrnpk, Hp, Ibsp, Id2, Igh-6, Itga2b, Lcn2, Hbbl1, Iglc1, LOC100362110, LOC100363434, Rpl19l4, LOC100365094, LOC100366233, Lypd8l1, Hba-a3, RT1-T24-4, LOC361942, LOC366772, LOC499182, LOC499355, LOC501503, LOC683399,
H2az2, Cox6b1, Stmp1, Lta4h, Lyz2, Macroh2a1, Map4k1, Mcm5, Mcm6, Mcm7, Mcpt8l2, Mcpt8l3, Metap2, Mgst1, Milr1, Mpc1, mt-Atp6, mt-Co1, mt-Co2, mt-Co3, mt-Cytb, mt-Nd1, mt-Nd2, mt-Nd4, mt-Nd5,
Myh2, Myh4, Myl12b, Naca, Natd1, Ncoa4, Ndufc2, Neb, Nktr, Ca2, Nras, Nrgn, Nudt4, Nup210, Nxf1, Olr1469, OLR1696, Pabpc4, Padi4, Paics, Pcna, Pf4, Pik3cd, Pitpna, Plk1,
Pnn, Ppia, Ppif, Ppp1cb, Ppp1cc, Ppp2r5a, Prdx2, Prg2, Np4, Psma6, Psme4, Ptgs1, Ptma, Pttg1, Rab5b, Rap1b, Rara, Ratnp-3b, Rfx5, Rgcc, Adissp, C7h22orf23, Hmgb2l2, RGD1562409, RGD1564318,
Rhd, Rpa3, Rpl12, Rpl17, Rpl21, Rpl24, Rpl26, Rpl27, Rpl27a, Rpl37, Rpl39, Rpl8, Rpl9, Rplp2, Rps11, Rps12, Rps21, Rps23, Rps29, Rps6, Rps8, Rsad2, RT1-A2, RT1-CE12, S100a8,
S100a9, Septin5, Serinc1, Slc40a1, Slfn2, Snrnp70, Sod1, Spp1, Srgn, Srsf11, Srsf2, Srsf5, St3gal5, Stk10, Stk38, Stmn1, Syk, Tcp11l2, Tf, Top2a, Tpm1, Traf3ip2, Tuba1b, Ubb, Ubc,
Ube2i, Ucp2, Uqcrfs1, Ywhab, Ywhah, Zfand6, Zranb2

Gene list: Rat femur 12 weeks vs 32 weeks GDS509 aging:261
Study: GDS509
